Genes Down-Regulated In Expression In Striatum Of 7 Mon BACHD-deltaN17 HD Mice GSE64386
Homo sapiens, Enrichr library HDSigDB Human 2021

Study: GSE64386
Set type: gene signatures collected for Huntington's disease research
Resource: https://www.hdinhd.org/

Genes (1055):
ABCC10, ABCC12, ABCC8, ABCC9, ABCF1, ABI2, ABI3BP, ABITRAM, ABLIM2, ACAN, ACAT2, ACBD4, ACBD6, ACKR2, ACLY, ACTA1, ACTL6B, ACTN2, ACTN4, ACVR1C, ACVR2B, ACVRL1, ACY1, ADAM22, ADAM23,
ADAMTS16, ADAP1, ADCK1, ADCY2, ADGRB2, ADORA1, ADORA2A, ADORA2B, ADRA2C, AEBP2, AFF4, AFG3L1P, AGAP2, AGFG2, AGTR1, AK8, AKAP1, AKAP9, AKT3, ALG11, ALG3, ALK, ALKBH3, ALKBH7, ALPL,
ANK3, ANKRD13B, ANKRD35, ANKS3, ANO2, AP1S1, AP2A2, AP3B1, ARAF, AREL1, ARG2, ARHGAP20, ARHGAP27, ARHGAP32, ARHGEF2, ARID3B, ARL2BP, ARL3, ARMC8, ARMC9, ARPP21, ARRB1, ARRDC4, ASB2, ASIC1,
ASPHD1, ASPHD2, ASS1, ATF2, ATF6B, ATL2, ATP2B1, ATP2B2, ATP5F1D, ATPAF2, ATXN1, AUTS2, AVPI1, B4GAT1, BAALC, BAG4, BAG5, BAIAP2, BBC3, BCAN, BCL11B, BCS1L, BGLAP, BLOC1S1, BLVRB,
BMP1, BNIPL, BOLA2, BOLA2B, BRCC3, BRDT, BRINP1, BRINP2, BRK1, BRMS1, BRSK1, BRWD1, BSPH1, C1QTNF12, C8orf44-SGK3, CA11, CA12, CA2, CACNA1H, CACNA2D3, CACNB2, CACNB3, CACNG2, CACNG3, CADM3,
CALN1, CAMK1D, CAMK2A, CAMK2B, CAMK4, CAMKK1, CAMKK2, CAMKV, CAP1, CASD1, CASK, CCDC181, CCDC85B, CCL25, CCM2, CCNO, CCR6, CD4, CD47, CD59, CDC42EP3, CDH13, CDH4, CDH7, CDIN1,
CDK10, CDK12, CDK19, CDK5, CDK8, CDPF1, CELF1, CEP19, CETN4P, CHAT, CHCHD5, CHGA, CHGB, CHMP1B, CHODL, CHST1, CIART, CISH, CLCN1, CLCN2, CLDN10, CLDN23, CLDN5, CLIP4, CLOCK,
CLPTM1, CLSPN, CNIH2, CNR1, CNST, COA8, COBL, COL4A2, COPS7A, CORO2B, CPLX2, CPNE2, CPNE4, CPNE5, CPNE9, CRHBP, CRTC1, CSDC2, CSNK1D, CSNK1G2, CSRNP3, CTNND2, CTXN1, CX3CL1, CYB5D2,
CYGB, CYP2A13, CYP2A6, CYP2A7, CYP46A1, CYP4F11, CYP4F12, CYP4F2, CYP4F3, CYP51A1, CYRIB, DAB1, DACT2, DBP, DCLK1, DCLK3, DCPH1, DCTD, DCTN3, DDIT3, DDIT4L, DDX49, DEPTOR, DGAT2, DGKB,
DGKG, DGKH, DGKZ, DGUOK, DHDH, DHX35, DIRAS2, DLG2, DLG4, DLGAP2, DLGAP3, DLGAP4, DLK2, DMKN, DMTF1, DMTN, DMWD, DNAI4, DNAJC10, DNAJC2, DOCK4, DOK3, DPCD, DPEP2, DPM1,
DPP9, DPYSL5, DRD1, DRD2, DROSHA, DSG1, DTNB, DUSP1, DUSP14, DYM, DYNC2I2, E2F6, EBNA1BP2, ECE1, ECEL1, EDEM2, EIF2D, EIF3B, ELAPOR1, ELL, ELMO1, EMC3, EMCN, EML5, ENC1,
ENTPD2, ENTPD6, EPHA7, EPHB1, EPHB6, EPHX1, EPOP, EPOR, ERF, ERGIC1, ERLIN1, ETFRF1, EXOSC10, EXOSC4, EXTL1, EZH2, FAM110B, FAM117A, FAM131B, FAM168B, FAM171A1, FAM184B, FAM241B, FAM78A, FANCD2,
FASTKD5, FBF1, FBLIM1, FBLN1, FBRSL1, FBXL15, FBXO16, FBXO31, FBXO32, FBXW5, FGFR1OP2, FGFR3, FHIP1B, FIBCD1, FJX1, FKBP2, FKTN, FLRT1, FLRT3, FN3K, FOXO1, FOXP1, FOXP2, FOXQ1, FRAT1,
FRAT2, FSCN1, FST, FSTL4, G3BP2, GABRD, GAMT, GAS7, GATAD1, GATB, GBA2, GBX2, GCNT2, GDF10, GDNF, GDPD5, GFOD1, GFUS, GGNBP2, GHR, GIMAP1, GIPC2, GIT1, GKN3P, GLDC,
GLYCTK, GMPR, GNAO1, GNB1L, GNB2, GNB5, GNG7, GNL1, GOLT1A, GP1BB, GPCPD1, GPR12, GPR139, GPR153, GPR158, GPR27, GPR3, GPR6, GPR83, GPRIN3, GPS1, GPX6, GRIA1, GRIA3, GRIK5,
GRIN1, GRIPAP1, GRM1, GRM8, GSK3B, GSTA1, GSTA2, GSTA3, GSTA5, GTF3C4, GTPBP3, GUCD1, GZMM, H2BC13, H2BC5, HACD2, HBEGF, HDAC5, HDGFL2, HDLBP, HEATR3, HEBP1, HECW2, HEMK2, HES5,
HEXD, HEY1, HID1, HIRIP3, HOMER1, HPCA, HRAS, HRH3, HRK, HS3ST3A1, HS3ST3B1, HSD17B8, HTR1B, ID1, ID3, IDO1, IER5L, IFT27, IGBP1, IGBP1C, IGF2BP2, IGFBP4, IGFBP6, IGSF21, IGSF9,
IL17RC, IL33, IMMP2L, INF2, ING2, INHA, INHBA, INKA2, INPP4A, INSIG1, INSL5, INSL6, INSYN1, INTS9, IPPK, IQGAP2, IQSEC2, ISYNA1, ITGA5, ITGA9, ITPR1, ITSN1, IVNS1ABP, JOSD1, JPH3,
JPH4, KALRN, KATNB1, KAZN, KCNAB1, KCNB1, KCNC1, KCND2, KCNH1, KCNH3, KCNIP2, KCNIP3, KCNJ4, KCNK1, KCNK13, KCNK2, KCNMB4, KCNQ2, KCNQ5, KCNS2, KCNT1, KCTD6, KDM3A, KDM4B, KHK,
KIF5C, KLF16, KLF9, KLHDC4, KLHL22, KLK6, KMT5C, KRT10, KRT25, KRT9, KY, KYAT3, LAMB3, LARS2, LDAH, LGI2, LIN54, LIN7B, LINGO1, LIPH, LMO2, LMO3, LMTK2, LOXL1, LPCAT4,
LPL, LRP12, LRP4, LRRC1, LRRC20, LRRK2, LRRTM1, LYNX1, LYNX1-SLURP2, LYPD1, LZTS3, MADD, MAGEB1, MAGEB2, MAGEB4, MAGEB6, MAGEB6B, MAK, MAN2A2, MAP3K12, MAP3K14, MAPK4, MAPK8IP1, MAPK9, MARCHF4,
MARK2, MAS1, MBP, MBTPS1, MCHR1, MCTS1, MDGA2, MDH1B, MED8, METTL17, MFGE8, MGAT4B, MGAT5B, MGLL, MGP, MIB1, MIEN1, MIS18A, MKNK2, MLF2, MLST8, MMD2, MME, MMP16, MMRN2,
MOCOS, MPP3, MPRIP, MRE11, MRM1, MSANTD1, MSL1, MSLNL, MSMO1, MTCL1, MTERF1, MTHFS, MTOR, MTX1, MXRA8, MYBL2, MYLK, MYO18A, MYO3B, MYO5A, MYRIP, MYT1L, MZF1, NAA11, NACAD,
NAPA, NAT1, NAT14, NAT2, NAV1, NAXD, NCAN, NECAB1, NECTIN3, NEDD4, NEDD9, NEGR1, NETO1, NFX1, NGEF, NHP2, NIN, NIP7, NIT2, NLRX1, NNAT, NOMO1, NOMO2, NOMO3, NOP9,
NOS3, NPAS2, NPHP4, NPTX1, NPY, NPY5R, NR1D1, NR2F6, NRARP, NREP, NRGN, NRN1L, NSUN2, NTM, NTRK3, NUMBL, NUTF2, ODF4, OGFRL1, OPRD1, OPRK1, OR2AK2, OR4D6, OR5P2, OSBP2,
OTOF, OTUD7A, OTX1, OVGP1, P2RY13, P3H3, P4HA1, PALM, PAN2, PARD6A, PARP1, PARP6, PARS2, PBX1, PBX2, PCDH17, PCDHB4, PCDHB5, PCNX2, PCSK2, PCSK9, PDE10A, PDE1B, PDE2A, PDE4D,
PDE4DIP, PDE7B, PDP1, PDPK1, PDPK2P, PER1, PEX12, PGLS, PHACTR1, PHEX, PHF24, PHF7, PIK3R2, PINLYP, PIP5K1A, PITPNB, PITPNM2, PITPNM3, PJA2, PKD2L1, PLCH2, PLD3, PLEC, PLEKHA5, PLEKHA8,
PLEKHA8P1, PLEKHG4, PLEKHG5, PLEKHM3, PLK2, PLPPR1, PLVAP, PLXDC1, PLXNA2, PLXND1, PMEPA1, PNCK, POPDC3, POR, PORCN, POU3F1, POU3F3, PPARGC1B, PPFIA3, PPM1D, PPM1F, PPP1CA, PPP1R16A, PPP1R16B, PPP1R1A,
PPP1R1B, PPP1R37, PPP1R9A, PPP1R9B, PPP2R5D, PPP3R1, PPP4R4, PPP6R1, PPTC7, PRADC1, PRDM4, PRIMA1, PRIMPOL, PRKCB, PRKCE, PRKCH, PRKCI, PRKCZ, PRKG2, PRRT1, PRRT3, PRSS40A, PRSS40B, PRSS8, PRXL2B,
PTHLH, PTP4A2, PTPN11, PTPN5, PTPRU, PTPRVP, PTTG1IP, PWWP2B, PWWP4, QRFPR, RAB13, RAB15, RAB3D, RAB40C, RABGGTA, RAD9B, RADIL, RALY, RAMP1, RANGRF, RAP1GAP, RAPGEF1, RAPGEFL1, RARB, RASGEF1B,
RASGEF1C, RASGRP1, RASL10A, RASL10B, RASL11B, RBBP7, RBCK1, RBMS1, RBMX, RCAN2, RCL1, RECQL5, REEP1, REM2, REP15, REPIN1, RERG, RFC5, RFNG, RFX2, RGCC, RGL2, RGS12, RGS14, RGS4,
RGS7, RGS7BP, RGS9, RHBDF1, RHOBTB2, RHOT2, RILP, RILPL1, RIN1, RIPOR1, RMND5B, RNF103, RNF207, RNF8, RPAP2, RPGRIP1L, RPL38, RPL3L, RPS6KA4, RPS6KA5, RPS6KL1, RREB1, RRP12, RSPO1, RSPO3,
RTN2, RUNDC1, RUNDC3A, RUVBL1, RXRB, RXRG, RYR1, RYR2, RYR3, SARS1, SBNO1, SBSN, SCAMP1, SCD, SCMH1, SCN2B, SCN4B, SCRN1, SCUBE3, SEC14L1, SEC14L3, SEMA4A, SEMA6B, SEMA7A, SENP5,
SEPTIN3, SEPTIN5, SERPINE2, SETD1A, SEZ6, SFI1, SFXN1, SGIP1, SGK3, SGTB, SH3BGRL3, SH3RF2, SH3RF3, SHANK3, SHC3, SHF, SHFL, SHH, SHISA2, SHISA7, SIAH1, SIPA1L1, SIRT7, SIVA1, SLC10A4,
SLC11A2, SLC16A6, SLC17A8, SLC18A3, SLC1A2, SLC25A1, SLC25A25, SLC25A33, SLC25A37, SLC35B3, SLC35F3, SLC35F4, SLC38A10, SLC40A1, SLC6A6, SLC8A2, SLC8A3, SLC9A1, SLMAP, SMAD3, SMARCD1, SMARCD3, SMG5, SMIM7, SMPD3,
SMYD3, SMYD5, SNRNP35, SNTB2, SNTG2, SOCS2, SOCS7, SOHLH1, SORBS2, SORCS2, SORCS3, SORL1, SORT1, SOWAHB, SOX12, SOX18, SOX21, SPATA2L, SPIRE1, SPPL2B, SPRED2, SPTB, SPTBN2, SREBF2, SRF,
SRM, SRPK1, SRRT, SRXN1, SSBP3, SSBP4, SSTR5, ST3GAL5, ST8SIA2, STARD10, STRIP2, STX8, STXBP6, SYNDIG1L, SYNE1, SYNE4, SYNRG, SYT12, SYT9, TARS3, TATDN2, TBC1D10C, TBC1D20, TCEAL3, TCEAL5,
TCTN3, TDG, TDRP, TEF, TENM4, TFB2M, THEM6, THSD4, TIAM1, TIAM2, TIMM44, TIMP3, TLCD1, TLE1, TLE2, TLE6, TLK1, TLNRD1, TMCO5A, TMCO6, TMEM107, TMEM114, TMEM121B, TMEM134, TMEM138,
TMEM143, TMEM158, TMEM179, TMEM201, TMEM223, TMEM229B, TMEM267, TMEM38A, TMEM53, TMEM94, TMOD1, TMOD2, TMPRSS9, TNFRSF25, TNFRSF4, TNNC1, TOMM6, TOP1MT, TOP3B, TPBG, TPM2, TPST1, TPST2, TRAIP, TRIB3,
TRIM54, TRIM72, TRIT1, TRMT10A, TRMT61A, TRNP1, TRPC3, TSBP1, TSC22D1, TSGA10, TSLIG3C, TSPAN7, TTC19, TTC4, TTC8, TTL, TTLL11, TTYH1, TTYH3, TUBA4A, TUBB2A, TUBB2B, TUFM, TXNL4A, TYRO3,
UBAP2, UBAP2L, UBQLN4, UBXN6, UGT8, UNC5A, UPB1, USP12, USP16, USP2, USP28, USP5, VDAC1, VDR, VEZT, VKORC1L1, VPS33A, VPS37B, VTI1A, VTI1B, WDR33, WDR54, WNK4, WNT7A, WNT7B,
WSB2, WWC1, XKRX, YAF2, ZBTB17, ZBTB18, ZBTB8A, ZDHHC13, ZDHHC17, ZFHX2, ZFPM1, ZHX1, ZMYM3, ZMYND8, ZNF160, ZNF347, ZNF365, ZNF385B, ZNF429, ZNF45, ZNF467, ZNF532, ZNF574, ZNF665, ZNF710,
ZNF76, ZNF804A, ZNF880, ZP1, ZXDC
